# coenzyme Q10 5281915 mouse GSE15129 sample 3456

Organism: Mus musculus
Source: Enrichr library Drug Perturbations from GEO
Set type: genes differentially expressed after treatment with a drug or compound
Resource: http://www.ncbi.nlm.nih.gov/geo/

Up-regulated or higher (396):
1200015M12Rik, 1200016E24RIK, 6720475J19Rik, Ackr3, Acta1, Actb, Actg1, Actn4, Adgre5, Adgrf5, Ahnak, Ak1, Akap12, Akr1a1, Alas2, Anxa1, Apoe, Aqp1, Arhgdia, Arhgdib, Arpc2, Art3, Atp5mj, Atp6v0c, AW112010,
B2m, BC094435, Bnip3l, Bpgm, Btg1, C1qa, C1qb, C1qbp, C1qc, C3, C4b, Calm1, Calr, Casq2, Cav1, Cavin2, Ccl8, Ccnd2, Ccni, Cct7, Cd24a, Cd34, Cd52, Cd74, Cd79a,
Cd79b, Cd9, Cfl1, Clic4, Cnn2, Col4a1, Col4a2, Coro1a, Cox17, Cox6a1, Cox7a2l, Crip1, Cs, Csde1, Ctbp1, Ctla2a, Ctnna1, Ctss, Cyba, Cygb, Dek, Depp1, Doc2g, Dpysl2, Dstn,
Dync1li1, Eci1, Edf1, Eef1a1, Eef1b2, Eef2, Egr1, Eif3d, Eif3e, Eif3f, Eif3k, Eif4g1, Eno1b, Eno3, Epas1, Erdr1x, Esam, Etfb, F13a1, F2r, Fabp4, Fam162a, Fau, Fbxo32, Fech,
Fmc1, Fnta, Gbp10, Gbp2, Gbp3, Gbp7, Gcsh, Gimap4, Glrx5, Glul, Gm10268, Gm10269, Gm10335, Gm12191, Gm12508, Gm16409, GM19420, Gm19579, GM20253, Gm3150, GM3601, Gm5526, Gm6402, Gnai2, Gpam,
Gpi1, Gpx1, Grn, Gsto1, Gstp1, Gvin1, H2-Aa, H2-D1, H2-Eb1, H2-T22, H2-T23, H2ac23, H3f3b, Hbb-b2, Hk2, Hmgn1, Hnrnpab, Hnrnpk, Hnrnpu, Hopx, Hrc, Hsp90ab1, Hsp90b1, Hspa5, Icam2,
Ifi27l2a, Ifi30, Ifi47, Ifitm3, Ighm, Igkv6-23, Igkv8-30, Iglc2, Iglc3, Igtp, Iigp1, Il2rg, Impdh2, Irf1, Irgm2, Iscu, Itga6, Lamp1, Ldhb, Lgals1, LOC100044627, LOC100503055, LOC100503721, LOC100504949, LOC100505088,
LOC630855, Ly6a, Ly6c1, Ly6e, Lyz1, Lyz2, Map1lc3a, Mfn2, Mgll, Micos10, Mmrn2, Morf4l1-ps1, Ms4a1, Msn, Mt1, Mtres1, Myadm, Mybpc3, Myh7, Myl6, Mylk3, Mylk4, Myom1, Myom2, Mzb1,
Naca, Ndrg1, Ndufa10, Ndufa12, Ndufa5, Ndufa6, Ndufb5, Ndufb6, Ndufb7, Ndufc1, Ndufs6, Ndufs7, Ndufv2, Ndufv3, Neat1, Nfe2l1, Nfkbia, Nherf2, Nppa, Sf1, Obscn, P4hb, Pabpc1, Pah, Paip2,
Parm1, Pcbp1, Pcna, Pdcd5, Pdk4, Pebp1, Pfkm, Pfn1, Pgam2, Phlda1, Pink1, Plaat3, Plac8, Plin3, Pls3, Pltp, Rbp7, Ppargc1a, Ppia, Ppib, Ppp2r1a, Prdx5, Psma5, Psmb10, Psmb4,
Psmb8, Psmb9, Psme1, Psme2, Ptgds, Ptges3, Ptma, Ptp4a2, Tns1, Rack1, Ramp2, Rbms1, Retreg1, Rgs5, Rhob, Rhoj, Rp9, Rpl10, Rpl11, Rpl12, Rpl13, Rpl13a, Rpl14, Rpl17-ps10, Rpl17-ps9,
Rpl18, Rpl18a, Rpl19, Rpl21, Rpl22, Rpl22l1, Rpl23, Rpl23a, Rpl24, Rpl26, Rpl27, Rpl27a, Rpl28, Rpl3, Rpl31-ps12, Rpl31-ps17, Rpl32, Rpl34, Rpl35, Rpl35a, Rpl36, Rpl36a, Rpl36al, Rpl37a, Rpl37rt, Rpl38,
Rpl39, Rpl4, Rpl5, Rpl6, Rpl7, Rpl8, Rpl9, Rplp0, Rplp1, Rplp2, Rps10, Rps11, Rps12, Rps13, Rps14, Rps15, Rps15a, Rps16-ps2, Rps17, Rps18, Rps18-ps6, Rps20, Rps21, Rps23, Rps24,
Rps26, Rps27a, Rps27rt, Rps28, Rps29, Rps3a1, Rps4x, Rps5, Rps6-ps4, Rps7, Rps8, Rpsa, Rsad2, Rtl8a, S100a11, Sem1, Serpina3g, Serpinb6b, Set, Sgcd, Sgk1, Shisa5, Slc25a39, Slc43a3, Smyd2,
Snrk, Snrpe, Xdh, Sparc, Sparcl1, Sptan1, Sptbn1, Srgn, Suclg1, Taldo1, Tbcb, Tent5c, Tgm2, Tgtp1, Timp3, Tinagl1, Tm4sf1, Tma7, Tmem176b, Tmsb10, Tmsb4x, Tpi1, Tpm4, Trim63, Tsc22d1,
Tspan13, Ttn, Tuba1a, Tuba1b, Tuba4a, Tubb5, Txndc12, Ubb-ps, Ubc, Uqcrc2, Vcp, Vdac2, Vdac3, Vegfb, Vim, Vwf, Wars1, Wasf2, Ybx1, Ywhab

Down-regulated or lower (204):
Acad11, Acadl, Acadm, Acadvl, Acat1, Aco2, Actc1, Acyp2, Adss1, Aldoa, Alpk2, Amd1, Ankrd1, Ankrd23, Ano10, Apobec2, Apoo, Arf1, Arl6ip5, Asb11, Atp2a2, Atp5f1a, Atp5f1b, Atp5f1c, Atp5mc1,
Atp5mc2, Atp5mc3, Atp5me, Atp5pb, Atp5pd, Atp5po, Bag2, Bdh1, Bnip3, Bsg, Cat, Ccdc142, Cdc34, Chchd10, Ckm, Ckmt2, Cmya5, Comt, Coq9, Corin, Cox4i1, Cox5a, Cox6a2, Cox6b1, Cox7a1,
Cox7a2, Cox8b, Coxfa4, Crip2, Cryab, Dnaja1, Dnaja4, Dnajb1, Dnajb4, Ech1, Echs1, Eef1a2, Eif1, Eif4a2, Etfa, Etfdh, Fabp3, Fhl1, Fhl2, Fitm1, Fth1, Fxyd1, Gapdh, Ghitm, Gja1,
Cycs, Gm10221, Gm12481, Gm16374, Gm4076, Gm9790, Got1, Gpx3, Gpx4, Grpel1, Gstm1, Gstm2, H2bc4, Hadha, Hadhb, Hba-a2, Hbb-b1, Herpud1, Hibadh, Hsdl2, Hspa1a, Hspa1b, Hspa8, Hspb2, Hspb6,
Hspb7, Idh3a, Immp1l, Immt, Isca1, Isca2, Kpna2, Laptm4a, Dld, Lpl, Lrtm1, Lum, Mb, Mdh1, Mdh2, Mela, Mgst3, Mid1ip1, Mlip, Mmadhc, Mpc1, Mpc2, Mrfap1, Mrpl42, Msrb1,
Mtx2, Myl12a, Myl2, Myl3, Myot, Myoz2, Ndrg2, Ndufa13, Ndufa8, Ndufs1, Nppb, Nrap, Nudt4, Nudt7, Oaz1-ps, Otud1, Pam, Pdha1, Pigp, Plet1os, Pln, Pmpcb, Polr2k, Popdc3, Ppp1r14c,
Ppp1r3c, Prdx1, Prdx2, Prdx3, Prxl2b, Psma2, Psmb7, Rab18, Rab5if, Rcan2, Rnaset2a, Rsrp1, Sar1b, Cd36, Sdhb, Sdhc, Sdhd, Selenow, Serinc1, Slc16a1, Slc25a11, Slc25a3, Slc25a4, Slc35f5, Slmap,
Sqstm1, Srl, Suclg2, Tacc2, Tcap, Tecr, Tecrl, Timm17a, Timm23, Tmem38a, Tnfrsf12a, Tnnc1, Tnnt2, Tomm5, Tpt1, Trappc2l, Trappc6b, Tspan3, Txlnb, Txnip, Ube2d3, Uba52, Ugp2, Uqcr11, Uqcrb,
Uqcrfs1, Vdac1, Wfs1, Yipf7

Study: GSE15129
